# Lovastatin-1500 mg/kg in Corn Oil-Rat-Liver-1d

Organism: Rattus norvegicus
Source: Enrichr library DrugMatrix
Set type: genes differentially expressed in rat or human cells and tissues after a compound
Resource: https://ntp.niehs.nih.gov/drugmatrix/

Up-regulated or higher (299):
Aacs, Abi1, Acaa1b, Acadl, Acads, Acly, Acox2, Acp2, Acsl1, Acsl3, Acss2, Adh1c, Adh4, Adtrp, Aif1, Aifm1, Akr1d1, Alad, Alas1, Alb, Amacr, Anapc2, Ang, Apoa1, Apoc1,
Apoe, Arf4, Arl1, As3mt, Asgr2, Asic3, Atp5f1d, Atp5mc2, Atp5po, Bcap31, Bex3, Bmp1, Bri3, Bsg, Btf3, C1qa, C5h1orf50, C8b, C9, Ca3, Calm2, Cavin3, Ccl6, Ccng1, Ccr5,
Ccs, Cd3d, Cd74, Cdh1, Cdkn3, Cfl1, Cib2, Cidea, Col18a1, Commd6, Comt, Copz1, Cox7b, Cpt1a, Cr1l, Crat, Cstb, Ctsc, Ctsd, Ctss, Cyb5a, Cyp1a2, Cyp2a2, Cyp2c6, Cyp2e1,
Cyp3a23-3a1, Cyp51, Cyp8b1, Dctpp1, Decr1, Dhdds, Dhrs7, Uox, Dpys, Dynll1, Ebp, Echdc1, Eef2, Ehhadh, Eif2ak4, Eif2s1, Eif4e2, Eif4ebp1, Elovl6, Enpep, Enpp2, Epcam, Ephx1, Fabp1, Fabp7,
Fads1, Fads2, Fasn, Fcgr3a, Fcgrt, Fdft1, Fh, Fmo1, Fmo5, Fth1, G6pc1, Gadd45a, Gdi2, Ghdc, Gjb1, Gk, Glyatl2, Grpel1, Gsta2, Gsta3, Hacl1, Hadh, Herpud1, Hmgcr, Hmgcs1,
Hmgn1, Hnrnpa1, Hoga1, Hpn, Hprt1, Hsd17b10, Hsd17b2, Hsd17b7, Hsd3b7, Hspa8, Ibsp, Icam1, Idi1, Il6r, Insyn1, Katnbl1, Kcna2, Pnp, Lactb2, Ldhal1, Ldlr, LOC100910973, LOC685548, LOC690768, Lsr,
Lss, Manf, Mat1a, Mbl1, Me1, Mfsd2a, Mgmt, Mif, Mmp14, Mpnd, Mpst, Mrnip, Mrpl53, Mrps12, Mrps27, Mrps35, Mrps5, Msmo1, Mtarc2, Mvd, Mvk, Myd88, Myh9, Ndufa5, Ndufb10,
Ndufv2, Nfe2, Ninj1, Nme1, Nme2, Nr0b2, Nr1i2, Nsa2, Nsdhl, Nudt7, Olig1, Optn, Orm1, Osbpl9, Park7, Pcyt2, Pdk2, Pebp1, Pemt, Perp, Pgap6, Pgrmc1, Pip4p1, Plac8, Plau,
Pmvk, Pnpla2, Pold4, Pon1, Ppcs, Ppp1ca, Ppp2r1b, Prdx2, Proc, Psma4, Psma5, Psmb2, Psmb3, Psmb9, Psmc1, Psmd2, Psmd4, Psmd6, Psme1, Psme2, Pxmp2, Rabep1, Rack1, Rdh11, Rdh16,
Reep6, Rex1bd, RGD1565157, Rnase4, Rnaset2, Rpl10a, Rpl18, Rpl39, Rpl6, Rps10, Rps11, Rps19, Rps20, Rps3a, Rps5, Rpsa, RT1-Da, S100b, Sc5d, Sdc2, Sec11a, Secisbp2l, Selenow, Sephs2, Serping1,
Shmt2, Sigmar1, Slc25a10, Slc27a2, Slc2a2, Slc37a4, Slc3a2, Snrpel1, Snw1, Sod1, Sod2, Sparc, Sptbn1, Sqle, Srek1ip1, Stap2, Stat2, Stbd1, Sub1, Sult1b1, SULT1C1, Sult1e1, Svip, Swi5, Timm13,
Tln2, Tmbim6, Tmem14c, Tmem176a, Tmem254, Tmem97, Tprg1l, Tpt1, Tuba1b, Txn1, Ugdh, UGT1A6, Ugt2b15, Upb1, Urod, Usp18, Vnn1, Vps25, Vps51, Washc3, Xirp1, Xylb, Ywhah, Zfp354a

Down-regulated or lower (301):
A2m, Aadac, Abca8a, Abcc2, Abcc6, Acaa2, Acad8, Acadm, Acadvl, Acox1, Acy1, Adora3, Ahcy, Akr1a1, Akr1c14, Alcam, Aldh3a2, Aldh6a1, Ammecr1l, Apcs, Apoa5, Aspg, Atp1b1, Atp5f1a, Atp5mc3,
Atp6v0b, Avpr1a, Azgp1, Baat, Babam2, Banf1, Bmal1, Bola3, C13h1orf115, C18h18orf32, C1h11orf58, C2, C3, C4bpa, C5l1, Capn15, Ccdc47, Cd302, Cd36, Cdc50a, Ces1c, Cfi, Chst10, Cideb, Cisd1,
Clp1, Clpx, Cmbl, Cmpk1, Coa5, Cope, Cox14, Cp, Cpb2, Cpeb4, Csad, Ctdsp1, Cth, Ctsf, Cul3, Cxcl12, Cxxc5, Cycs, Cyp2c22, Cyp3a18, Cyp4f6, Dab2ip, Dapk1, Dcxr, Ddc,
Depp1, Dgat2, Dhrs1, Dhtkd1, Dlc1, Dmgdh, Dnpep, Dus1l, Dusp2, Dynlt3, Echdc2, Echs1, Eef1b2, Eif4g2, Eif5, Emc10, Emc2, Enpp1, Ephx2, Esd, F5, Faap24, Fam120a, Fbl, Fbxo9,
Fcna, Fetub, Fgb, Fkbp11, G0s2, Gamt, Gbe1, Gc, Gck, Gclc, Gldc, Glod5, Gnmt, Gnpnat1, Grhpr, Gstm1, Hacd2, Hal, Hhex, Hmga2, Hnrnpm, Hp, Hsd17b6, HSD3B, Hspa5,
Hspe1, Inhbe, Insig2, Irf2bpl, Isca2, Itih3, Itih4, Ivd, Klkb1, Kmo, Kynu, Lamp1, Lcat, Lipc, Lman1, LOC120101643, LOC302085, Lrp1, Lrp6, Mal2, Map2k5, Mat2b, Mcee, Mgat3, Mgst1,
Micos10, Mpc1, Mrpl15, Mrpl16, Mrps33, Mrps7, Msrb1, Napa, Naxd, Ndufb11, Ndufb5, Ndufb8, Nfe2l2, Nipsnap1, Nit1, Nit2, Nlgn2, Nnt, Npc2, Nptxr, Nqo1, Nrep, Nsun2, Nt5e, Nubp1,
Nudt4, Osgin1, Otc, P4hb, Pabir1, Pacc1, Papss2, Pbld1, Pccb, Pdia5, Pecr, Pfdn1, Pfdn5, Pgk1, Phb2, Pigr, Pitpnb, Plbd2, Plg, Pnrc1, Pole4, Polg2, Popdc2, Ppa1, Ppp1r3c,
Ppp4r3a, Prdx1, Prelid1, Prlr, Prodh1, Prodh2, Prpsap2, Psma6, Psmb4, Psmb7, Psmg1, Pts, Pttg1ip, Rab38, Rab5if, Rarres2, Rbm10, Rbp1, RGD1309362, RGD1561181, Rhot1, Rida, Rmnd5a, Rpl10, Rpl12,
Rpl23, Rps15, Rps17, Rps8, Sar1b, Sccpdh, Sdf2l1, Sdhb, Sec22b, Selenof, Selenop, Serp1, Serpina10, Serpina11, Serpina3c, Serpina3m, Serpina3n, Serpind1, Sert1, Sf3b2, Skap2, Slc10a1, Slc22a18, Slc25a25, Slc25a3,
Slc25a30, Slc38a2, Slc39a8, Slco1a1, Slpi, Smim14, Smpd1, Snx3, Spcs3, Spp2, Sqor, Srd5a1, Srsf5, Ssna1, Stac3, Stmp1, Sult1a1, Sult2a1, Sumo3, Tacr1, Tars1, Tcp1, Tent2, Tgoln2, Tm4sf4,
Tm9sf2, Tmed7, Tmem150a, Tmem205, Tmem256, Tmub1, Tram1, Trap1, Tst, Tubb4b, Uba2, Ubl3, Ugp2, Urah, Uso1, Usp3, Vkorc1, Vmp1, Vtn, Wfdc2, Yipf1, Zc3h15-ps3, Zfand6, Zfhx4, Zfp36l1,
Znrf1
